Set: LJP005 HCC515 24H-buparlisib-10
Species: Homo sapiens
Database: Enrichr library LINCS L1000 Chem Pert
Set type: genes differentially expressed after treatment with a drug or compound
Resource: https://clue.io/

Up-regulated or higher (129):
CCDC28A STX7 AZGP1 RABAC1 SAT1 MAGED2 GRN CD14 P4HTM TFPI RTN3 CCNG2 MT1HL1 MLPH SRD5A1 ACSL1 NPC2 AURKA CST3 CPT1A ZNF185 SLC7A11 NPTX2 HMG20B GABARAPL1
CCDC92 PSRC1 IGF1R IRS1 CHI3L1 GULP1 PHF1 GPX4 FLOT1 CLDN10 MT1X LETMD1 SMAD3 RSRP1 H2AC6 GM2A MT1H PAN2 MAN2B1 WDTC1 WDR19 CENPE CDH1 UCHL1 APLP2
NDC80 YIPF3 CDK19 NCF1C WDR13 PPL LAMP2 TWIST1 GSN ASPM IRS2 MAOA TPP1 ALCAM OGA CUX2 TSPAN4 ENPP1 BCAM PDGFC KIF20A CRABP2 SIDT2 DNAJC12 CTDSP2
SLC35E2B BRD8 DDAH2 TCF25 HBP1 PDZK1IP1 CITED2 KIF14 RAB13 CELSR2 TSC22D3 LGALS8 OARD1 FOXO4 RAB38 CAMLG FXR1 CFB CREBL2 AHNAK SCNN1A MT1F CDC25B MT1E SNHG32
CDKN1B H3C10 HSD17B11 NMU LAMP1 SLC38A1 FN1 RGS10 GABARAPL2 PTTG1IP HMMR PLK1 GNS RBM47 NAV2 POLD4 TMSB15A PGLS SH3BGRL H2BC4 UBE2S CUTA HDAC6 NFE2L1 TMT1A
APBB2 H2BC5 DLGAP5 RETREG2

Down-regulated or lower (125):
ACTR2, ADAMTS1, ADM, AEBP1, AGT, AKAP12, ALDH1A3, ARL4C, ATP1B1, C1QBP, CADM1, CALML4, CCL2, CCNE2, CDC25A, CDC6, CDK1, DCTPP1, DDIT4, DDX21, DIMT1, DTL, EED, EIF4A1, EIF5,
ENO1, FABP1, FABP5, FAR2, FASN, FEN1, FERMT1, FGFR4, FKBP14, GALE, GINS1, GINS2, GPX2, GSTM3, GTPBP4, HBB, HES1, HILPDA, HNRNPAB, HPRT1, HS3ST1, HSPA14, HSPA1A, HSPH1, IFRD2,
IGFBP3, IGFBP5, IL13RA2, IL6, INPP5A, ITM2A, LAPTM4B, LEF1, LIF, LMCD1, LTF, LYPLA1, LYZ, MAGEA3, MAK16, MCM10, MCM2, MCM3, MCM4, MCM6, MCM7, MMP12, MSH6, NIP7, NME1,
NOLC1, NOP16, NOP56, NXT1, OAT, OLFM4, PCLAF, PCNA, PDSS1, PLOD2, PNO1, PNP, POLE2, PPARG, PPIF, PSMG1, PSPH, RANBP1, RCAN1, RFC2, RGS2, RPP40, RRM2, RRP12, RRS1,
SELENOW, SERPINE2, SKP2, SLC39A4, SLC5A6, SOX9, SRM, SRPRB, SRSF7, STRA13, TESC, TFRC, THBS2, TIAM1, TIPIN, TLCD3A, TNC, TYMS, UNG, UPK1B, USP7, VIL1, WDR12, YWHAB, ZWINT
